Organism: Homo sapiens
Source: Enrichr library SysMyo Muscle Gene Sets
Set type: genes differentially expressed in disease samples or models against controls
Resource: http://sys-myo.rhcloud.com/

Up-regulated or higher (300):
1110012L19RIK 1700007E05RIK 1810011O10RIK 9830147E19RIK A330021E22RIK ABCA1 ABCA8B ABCC4 ABTB3 ACOT2 ACP1 ACSBG1 ACSF2 ACSS2 ADAM19 ADGRG2 ADH7 AFF4 AI607873 AIG1 AKR1C14 ALDH3A1 AMPD3 ANKRD12 ANTXR2
AOX1 AR ARHGAP18 ARHGDIB ARHGEF10 ATF3 ATP6V0D2 AVIL AVL9 BBS4 BC022687 BDKRB1 BIVM C3AR1 CALCRL CAR5B CAR6 CAR8 CASP4 CBR3 CC2D2A CCBE1 CCDC122 CCN3 CCPG1
CD14 CD53 CHIC1 CP CREBL2 CREBRF CSF2RB CSN3 CTNNAL1 CX3CL1 CYP4V3 DDIT3 DEFB41 DEFB47 DENND6A DIO2 DNAJC24 DNASE2 DPM2 DUSP3 EDNRA EEIG1 EFNA1 EFNA3 EIF5A2
ELL2 ELMOD2 EMILIN2 ENPP1 ENPP3 ENPP4 ENPP5 EREG ERMP1 ERO1B ETV1 ETV5 EVI2A EYA1 FAM171B FBXL20 FETUB FGF7 FGFR1 FMR1 FOSB FOXRED2 FUCA2 GABRA1 GADD45A
GALNT7 GBE1 GEM GID4 GLCCI1 GLIS3 GM13212 GM20184 GNPDA1 GNPDA2 GNPNAT1 GOLGB1 GPM6B GREM1 GSTA3 GSTM1 GXYLT2 H2-M10.1 HAVCR2 HBP1 HGF HMOX1 HSPA1A HSPA4L HTR2B
IFITM6 IGKV6-17 IKBKG IL18RAP IL1RN IL33R IL6R IMPA1 INSIG1 ITGB8 ITPR2 JAG1 KCNJ2 KDM7A KDSR KITLG KLF9 KLHL24 KLRB1A LAYN LONRF3 LPIN1 LRRTM2 LY96 MAFF
MAGEB4 MALAT1 MAN1A MAST4 METTL27 MIR218-1 MIR568 MITF MMP13 MMP19 MT1 MT2A MXRA8 MYO6 N4BP2 NCEH1 NDRG1 NDRG4 NDST4 NECTIN1 NIPAL1 NLRP4E NMNAT2 NOX4 NPC1
NPTX1 NQO1 NR4A1 NR4A2 NR4A3 NT5E NUCB2 OLFR960 OMD OSTM1 OTUD4 OXR1 P2RX3 P2RX4 PDCD4 PDE4B PDGFRA PELI2 PI15 PLEK PLPP3 PLXDC2 PPARGC1A PPP1R15A PRG4
PRKCE PRL2C5 PRNP PRRG1 PRXL2A PTGS2 PTPN22 PTPN3 PXYLP1 RAB11FIP2 RANBP6 RBM47 RCOR1 RGS2 RHEBL1 RIN2 RMND5A RNY1 RORA RUFY2 SASH1 SATB2 SCARNA13 SCPEP1 SELENOP
SELP SEMA6D SEMA7A SERPINB6B SERPINB8 SERPINB9B SERPINB9E SERPINB9F SETD7 SFRP1 SFRP4 SGPP1 SH2D1B1 SLC22A4 SLC25A36 SLC25A37 SLC27A1 SLC30A7 SLC35A5 SLC36A1 SLC39A8 SLC49A4 SLC6A15 SLC6A17 SLC7A11
SLFN12 SLPI SMARCA2 SMOC2 SMOX SMPDL3A SNORA2C SOD3 SQOR SRGN SRXN1 STRBP SVEP1 TAS2R135 TAS2R143 TAX1BP1 TBC1D12 TBC1D15 TCN2 TCP11L2 THBD TIAF2 TIGIT TKT TLR4
TMEM140 TRIB2 TRIQK TRP53INP1 TRY10 TXNDC16 UACA UBE2V2 UGDH UGT1A2 UGT1A5 USP17LA USP25 VMN2R69 WDR45 XDH YIPF6 YPEL3 YPEL5 ZBTB10 ZBTB18 ZBTB20 ZBTB41 ZFP52 ZFP758

Set: MGS295 C2c12 myoblast overexpression miRLet7b v control GSE26764
Study: GSE26764
